BRD-K13662825_dinaciclib_A549_24_h_3.33_um
Homo sapiens, Harmonizome dataset LINCS L1000 CMAP Signatures of Differentially Expressed Genes for Small Molecules

Set type: small molecule perturbation
Association: gene-small molecule associations by differential expression of gene following small molecule perturbation
Measurement: gene expression by L1000 assay

Increased expression (44):
1060P11.3, ABCA1, ANOS1, ANPEP, ATF3, CADM1, CAPG, CD9, COL11A1, COL1A2, CPE, CPM, CTSC, EFEMP1, EGR1, ELOB, EMP1, ENPP2, ENTPD1, EPCAM, EVI2A, FBLN1, FGFR3, FOXF1, FRY,
FST, GADD45B, GPM6A, GPNMB, HLA-DQA1, IFITM1, IFITM3, IGFBP7, ISG15, LAMP3, MAN2A1, MEIS1, RARRES2, SDC4, SELENOP, SORT1, THBS2, TMSB15A, WSB1

Decreased expression (46):
- MRPS12 (mitochondrial ribosomal protein S12)
- PCNA (proliferating cell nuclear antigen)
- IGFBP4 (insulin like growth factor binding protein 4)
- LASP1 (LIM and SH3 protein 1)
- RNPS1 (RNA binding protein with serine rich domain 1)
- KRT10 (keratin 10)
- TXLNA (taxilin alpha)
- RAE1 (ribonucleic acid export 1)
- MYBPC1 (myosin binding protein C1)
- CDC42EP4 (CDC42 effector protein 4)
- CXCL1 (C-X-C motif chemokine ligand 1)
- JMJD6 (jumonji domain containing 6, arginine demethylase and lysine hydroxylase)
- HSPA8 (heat shock protein family A (Hsp70) member 8)
- LTF (lactotransferrin)
- MARCKSL1 (MARCKS like 1)
- MMP7 (matrix metallopeptidase 7)
- TSPYL5 (TSPY like 5)
- GNE (glucosamine (UDP-N-acetyl)-2-epimerase/N-acetylmannosamine kinase)
- DKK1 (dickkopf Wnt signaling pathway inhibitor 1)
- CXCL5 (C-X-C motif chemokine ligand 5)
- S100P (S100 calcium binding protein P)
- YBX3 (Y-box binding protein 3)
- CDC25B (cell division cycle 25B)
- NOP56 (NOP56 ribonucleoprotein)
- SERPINB5 (serpin family B member 5)
- S100A8 (S100 calcium binding protein A8)
- GLOD4 (glyoxalase domain containing 4)
- S100A9 (S100 calcium binding protein A9)
- ATP1B1 (ATPase Na+/K+ transporting subunit beta 1)
- KRT14 (keratin 14)
- PIP4K2B (phosphatidylinositol-5-phosphate 4-kinase type 2 beta)
- TIMM9 (translocase of inner mitochondrial membrane 9)
- GABRP (gamma-aminobutyric acid type A receptor subunit pi)
- DNAJA1 (DnaJ heat shock protein family (Hsp40) member A1)
- PDE4B (phosphodiesterase 4B)
- AKR1B10 (aldo-keto reductase family 1 member B10)
- KRT15 (keratin 15)
- KRT17 (keratin 17)
- MKNK2 (MAPK interacting serine/threonine kinase 2)
- BAG3 (BAG cochaperone 3)
- USP3 (ubiquitin specific peptidase 3)
- MALL (mal, T cell differentiation protein like)
- SNRPB (small nuclear ribonucleoprotein polypeptides B and B1)
- CHORDC1 (cysteine and histidine rich domain containing 1)
- RARRES1 (retinoic acid receptor responder 1)
- TNFRSF1A (TNF receptor superfamily member 1A)
